Organism: Homo sapiens
Source: Enrichr library LINCS L1000 Chem Pert
Set type: genes differentially expressed after treatment with a drug or compound
Resource: https://clue.io/

Up-regulated or higher (86):
- DNASE2 (deoxyribonuclease 2, lysosomal)
- ERG (ETS transcription factor ERG)
- ZNRF4 (zinc and ring finger 4)
- ZNF93 (zinc finger protein 93)
- ABI2 (abl interactor 2)
- ETF1 (eukaryotic translation termination factor 1)
- CMPK1 (cytidine/uridine monophosphate kinase 1)
- BTF3P11 (basic transcription factor 3 pseudogene 11)
- DNAH9 (dynein axonemal heavy chain 9)
- ITCH (itchy E3 ubiquitin protein ligase)
- BUB1 (BUB1 mitotic checkpoint serine/threonine kinase)
- TOPBP1 (DNA topoisomerase II binding protein 1)
- ARIH1 (ariadne RBR E3 ubiquitin protein ligase 1)
- CLCNKB (chloride voltage-gated channel Kb)
- ANK2 (ankyrin 2)
- ICAM1 (intercellular adhesion molecule 1)
- KAT7 (lysine acetyltransferase 7)
- COQ8A (coenzyme Q8A)
- GLRX (glutaredoxin)
- DMWD (DM1 locus, WD repeat containing)
- DEFB1 (defensin beta 1)
- TEX41 (testis expressed 41)
- IFT81 (intraflagellar transport 81)
- ARHGAP33 (Rho GTPase activating protein 33)
- TAFAZZIN (tafazzin, phospholipid-lysophospholipid transacylase)
- SRCAP (Snf2 related CREBBP activator protein)
- ZPBP (zona pellucida binding protein)
- PLXND1 (plexin D1)
- KAZN (kazrin, periplakin interacting protein)
- SLC27A3 (solute carrier family 27 member 3)
- TOX4 (TOX high mobility group box family member 4)
- CEP170 (centrosomal protein 170)
- NTRK2 (neurotrophic receptor tyrosine kinase 2)
- DCTN5 (dynactin subunit 5)
- IFI44L (interferon induced protein 44 like)
- ATRAID (all-trans retinoic acid induced differentiation factor)
- GYG2 (glycogenin 2)
- CIB2 (calcium and integrin binding family member 2)
- ZNHIT1 (zinc finger HIT-type containing 1)
- CPNE3 (copine 3)
- NOTCH1 (notch receptor 1)
- IMPG1 (interphotoreceptor matrix proteoglycan 1)
- GCLC (glutamate-cysteine ligase catalytic subunit)
- PTPRF (protein tyrosine phosphatase receptor type F)
- ETS2 (ETS proto-oncogene 2, transcription factor)
- ZNF839 (zinc finger protein 839)
- DOCK2 (dedicator of cytokinesis 2)
- EN1 (engrailed homeobox 1)
- FEZ2 (fasciculation and elongation protein zeta 2)
- ADH5 (alcohol dehydrogenase 5 (class III), chi polypeptide)
- HNRNPA3 (heterogeneous nuclear ribonucleoprotein A3)
- ATP6V0A1 (ATPase H+ transporting V0 subunit a1)
- KHDRBS3 (KH RNA binding domain containing, signal transduction associated 3)
- ZRSR2 (zinc finger CCCH-type, RNA binding motif and serine/arginine rich 2)
- PAX8 (paired box 8)
- PODNL1 (podocan like 1)
- AP2S1 (adaptor related protein complex 2 subunit sigma 1)
- JUN (Jun proto-oncogene, AP-1 transcription factor subunit)
- DNAJB5 (DnaJ heat shock protein family (Hsp40) member B5)
- ARTN (artemin)
- PYGL (glycogen phosphorylase L)
- MAPRE3 (microtubule associated protein RP/EB family member 3)
- UTP14A (UTP14A small subunit processome component)
- CSNK2A1 (casein kinase 2 alpha 1)
- CLTB (clathrin light chain B)
- ADM (adrenomedullin)
- CBFA2T2 (CBFA2/RUNX1 partner transcriptional co-repressor 2)
- BMAL1 (basic helix-loop-helix ARNT like 1)
- AKTIP (AKT interacting protein)
- KARS1 (lysyl-tRNA synthetase 1)
- ARHGAP35 (Rho GTPase activating protein 35)
- ING1 (inhibitor of growth family member 1)
- GFUS (GDP-L-fucose synthase)
- POLR1HASP (POLR1H antisense, pseudogene)
- HNRNPH2 (heterogeneous nuclear ribonucleoprotein H2)
- NABP1 (nucleic acid binding protein 1)
- RHOV (ras homolog family member V)
- EPOR (erythropoietin receptor)
- PGRMC1 (progesterone receptor membrane component 1)
- ZP2 (zona pellucida glycoprotein 2)
- ZNF84 (zinc finger protein 84)
- ATP2B2 (ATPase plasma membrane Ca2+ transporting 2)
- DAP (death associated protein)
- GNL3L (G protein nucleolar 3 like)
- EP400 (E1A binding protein p400)
- NAXD (NAD(P)HX dehydratase)

Down-regulated or lower (70):
AARS1 AGK AICDA ALDH2 ALOX5AP AP3S2 AQP1 ARF1 ARID5B ATP5MJ ATP8B4 BAD BIRC3 BSPRY CASP3 CCDC25 CCDC81 CDC14A CDC25B CDC42EP2 CHD3 CLBA1 CLINT1 COX7B DHRS11
DICER1 DMAC2L DNAJC6 DSP ELK4 EML3 FFAR2 FKBP4 FOXG1 GARRE1 GRAMD1C HADHA HEG1 HFE HS3ST1 HSD17B11 HSPH1 ICAM3 IGHM ITGB3BP LPAR2 MCTP1 MELK NMT1 NRIP3
PAFAH1B3 PKLR PPIB PPP1R14B PRUNE1 PTGDR RFX5 SESN1 SH3BP5 STAT5B TALDO1 TMEM230 TSPAN3 TWF2 ZNF586 ZNHIT6 ZSCAN18 ZSCAN2 ZWILCH ZWINT

Gene list: CPC006 A673 6H-dorsomorphin dihydrochloride-10.0
